Gene set: CPC004 HEPG2 6H-mephentermine sulfate-10.0
Species: Homo sapiens
Database: Enrichr library LINCS L1000 Chem Pert
Set type: genes differentially expressed after treatment with a drug or compound
Resource: https://clue.io/

Up-regulated or higher (37):
- B4GALT7 (beta-1,4-galactosyltransferase 7)
- ATP6V0C (ATPase H+ transporting V0 subunit c)
- FGA (fibrinogen alpha chain)
- PRY (PTPN13 like Y-linked)
- INHBE (inhibin subunit beta E)
- GABRA4 (gamma-aminobutyric acid type A receptor subunit alpha4)
- CNPPD1 (cyclin Pas1/PHO80 domain containing 1)
- OTOF (otoferlin)
- CLCNKB (chloride voltage-gated channel Kb)
- APEH (acylaminoacyl-peptide hydrolase)
- BRCA1 (BRCA1 DNA repair associated)
- TM9SF3 (transmembrane 9 superfamily member 3)
- ARID4A (AT-rich interaction domain 4A)
- CACNA1I (calcium voltage-gated channel subunit alpha1 I)
- ABCC8 (ATP binding cassette subfamily C member 8)
- ARHGAP28 (Rho GTPase activating protein 28)
- ATP2B4 (ATPase plasma membrane Ca2+ transporting 4)
- ELSPBP1 (epididymal sperm binding protein 1)
- BNC2 (basonuclin zinc finger protein 2)
- AKR1C1 (aldo-keto reductase family 1 member C1)
- BCAT1 (branched chain amino acid transaminase 1)
- GTF2E2 (general transcription factor IIE subunit 2)
- CD86 (CD86 molecule)
- ACO2 (aconitase 2)
- CCND3 (cyclin D3)
- CDK16 (cyclin dependent kinase 16)
- ARHGAP35 (Rho GTPase activating protein 35)
- SNHG20 (small nucleolar RNA host gene 20)
- ALDH6A1 (aldehyde dehydrogenase 6 family member A1)
- ADAMTS8 (ADAM metallopeptidase with thrombospondin type 1 motif 8)
- ENTPD4 (ectonucleoside triphosphate diphosphohydrolase 4)
- ATXN7L1 (ataxin 7 like 1)
- KAT7 (lysine acetyltransferase 7)
- PRR5 (proline rich 5)
- ATP6V0E1 (ATPase H+ transporting V0 subunit e1)
- CCL18 (C-C motif chemokine ligand 18)
- CDC42BPA (CDC42 binding protein kinase alpha)

Down-regulated or lower (50):
- ABR (ABR activator of RhoGEF and GTPase)
- ADAM28 (ADAM metallopeptidase domain 28)
- AKAP13 (A-kinase anchoring protein 13)
- APOC1 (apolipoprotein C1)
- ARHGEF18 (Rho/Rac guanine nucleotide exchange factor 18)
- ARHGEF3 (Rho guanine nucleotide exchange factor 3)
- ARL6IP1 (ARL6 interacting reticulophagy regulator 1)
- ATP2B2 (ATPase plasma membrane Ca2+ transporting 2)
- B4GALT1 (beta-1,4-galactosyltransferase 1)
- BMP7 (bone morphogenetic protein 7)
- CCDC22 (CCC complex scaffolding subunit CCDC22)
- CDKN2D (cyclin dependent kinase inhibitor 2D)
- DKFZP434A062 (uncharacterized LOC26102)
- DTX2 (deltex E3 ubiquitin ligase 2)
- ELP4 (elongator acetyltransferase complex subunit 4)
- FASTKD5 (FASTK mitochondrial RNA regulator 5)
- FOXD2 (forkhead box D2)
- FRS2 (fibroblast growth factor receptor substrate 2)
- GALNT10 (polypeptide N-acetylgalactosaminyltransferase 10)
- H2BC8 (H2B clustered histone 8)
- HESX1 (HESX homeobox 1)
- HIGD1B (HIG1 hypoxia inducible domain family member 1B)
- HMOX1 (heme oxygenase 1)
- HSPA13 (heat shock protein family A (Hsp70) member 13)
- HTR5A (5-hydroxytryptamine receptor 5A)
- IL27RA (interleukin 27 receptor subunit alpha)
- ITGA2B (integrin subunit alpha 2b)
- ITGB3BP (integrin subunit beta 3 binding protein)
- KCNK7 (potassium two pore domain channel subfamily K member 7)
- KCNMA1 (potassium calcium-activated channel subfamily M alpha 1)
- LDB3 (LIM domain binding 3)
- LHCGR (luteinizing hormone/choriogonadotropin receptor)
- MAP3K12 (mitogen-activated protein kinase kinase kinase 12)
- MRPS16 (mitochondrial ribosomal protein S16)
- NPHP4 (nephrocystin 4)
- NQO2 (N-ribosyldihydronicotinamide:quinone dehydrogenase 2)
- PPFIBP2 (PPFIB scaffold protein 2)
- PPIA (peptidylprolyl isomerase A)
- QKI (QKI, KH domain containing RNA binding)
- RIMS2 (regulating synaptic membrane exocytosis 2)
- RNASEH2A (ribonuclease H2 subunit A)
- RPL18 (ribosomal protein L18)
- SMARCA4 (SWI/SNF related BAF chromatin remodeling complex subunit ATPase 4)
- SNU13 (small nuclear ribonucleoprotein 13)
- TMPO (thymopoietin)
- WASHC4 (WASH complex subunit 4)
- WDR83OS (WD repeat domain 83 opposite strand)
- ZNF329 (zinc finger protein 329)
- ZNF821 (zinc finger protein 821)
- ZNF83 (zinc finger protein 83)
